FOXA1 (DataSet_01_233)
Homo sapiens, KnockTF

Method: differential expression after knockdown or knockout of a transcription factor or cofactor; direction is not given

Most changed genes, in the source's order (500):
CRYAB, TLL2, TMTC1, DAPK1, SERPINA3, THBS1, CCL28, SEMG1, IL1RN, S1PR3, UGT2B11, HMGCS2, SAA2, GRIN3A, MYLK, CA1, UGT2B10, ACTA2, PGLYRP2, ANKRD44, IL1B, RGS4, PRUNE2, SERPINI1, MIR221,
OR51E1, B3GNT5, SDC2, ACP3, HLA-DRA, CYP4F22, CYP1A2, CFB, GBP2, SLPI, IGFBP3, PLD1, LRRTM4, UGT2B15, DUSP10, C9orf152, SEMA6D, GLI3, TRPM8, CA4, TMEFF2, GLIPR1, ETS2, SPDEF, GCOM1,
TXNIP, MMP7, ANKRD50, RTN1, SOD2, NDRG4, SPON2, FOSL2, SEMA3C, MTHFD2, SGK1, GCNT1, TNFSF10, INPP4B, GBP1, HLA-DRB1, ID2, CAPN2, BIRC3, MAP2, CCL5, MAML2, CHST11, LRRN1, SAA1,
CD274, NFIB, TLN2, MGP, C4B, IRX3, SLCO2A1, SLC30A4, MMP12, UGT1A1, ZSWIM6, TNFRSF19, HGD, ATP2B1, SNAI2, SH3PXD2B, PLCH1, ERO1A, HS3ST1, CCL2, GPNMB, CXCL11, STBD1, SLC7A11, DIO3,
PSAT1, SPIC, SLC45A3, TBC1D8, AGR2, CP, DDC, DOCK10, C1orf115, CASP10, AKAP5, GRPR, SYT17, ITGB8, CCDC85A, MLPH, TDO2, NFKBIZ, CTH, GPR158, EDN2, CLDN8, TGFB3, GRHL3, PIK3AP1,
DIO1, SHMT1, LRRC31, ACSL5, ARL4C, TNFSF18, AMOT, HS3ST3B1, CKS2, CCL8, GJA1, CXCL10, LPAR3, ZFHX4, TNFAIP3, CXADR, TMSB4X, PI3, GC, LAMP3, NAV2, LIPG, MIR222, STC2, CASP1,
TRIM2, NCEH1, CXCR4, BTG1, EZR, TMEM184C, H1-6, PI15, ENC1, KCNN2, ARG2, ARHGAP10, PLA2G2A, MDGA1, DCUN1D3, MMP1, CD68, PMP22, TRIB3, SPECC1L, GASK1B, MIR21, ST3GAL1, ARHGAP20, PLXDC2,
ST6GALNAC1, MIPEP, PIK3IP1, NCAPD3, NRCAM, CRISPLD2, BCHE, SORD, PRDM1, P3H2, ITGA6, THSD4, GRB10, TMEM100, FAS, ITPR1, AKAP9, MAP3K8, DUSP5, CD74, TARP, SP6, FFAR2, TSC22D1, MYC,
BARX2, P4HA1, ARFGEF3, TLE1, ST8SIA2, C3, ST8SIA4, APOD, IL6ST, CATSPERB, ASPA, FOXA1, TDP1, ATP1B1, CTSO, UGT2B17, FAM13A, GRHL2, TNF, MIRLET7C, FN1, PTPRG, IGF1, ST7, SKA1,
HPGD, C1S, RYK, IL6R, CD80, MNS1, CD22, EPAS1, STC1, FAM114A1, HLA-DQA1, PCNX1, LCP1, GBP3, TMEM47, SCNN1G, SERPINA5, SOX4, PSORS1C1, H4C4, C1orf116, EIF4EBP1, FOXN3, PHGDH, MX2,
SLC5A6, DIPK2A, CHAC1, TM4SF18, HSPB8, SLC44A3, PSPH, ABHD11, IRX5, RIC1, RYR2, SLC1A4, EVL, GPX2, XDH, DNASE2B, SYT2, MEF2C, ZNF117, GSN, GNL3, S100P, GALNT3, RIMS1, CAMK2N1,
PCK2, PTPRJ, AADAT, TIPARP, PCDH7, RND3, MFSD6, HSD17B11, CCN1, JUN, MSX2, SHC3, GLUD1, MVP, ADGRL2, TGFBR3, SCD, TMC1, SLC2A12, TEAD1, ZPLD1, TUBA1A, CDKN2B, DLL4, FIBIN,
ETV6, SLITRK3, IRF1, CALCOCO1, FRMD3, SAMD9L, ZC3H12C, MAP3K1, BAMBI, GNG13, ANKH, NDRG1, IFI16, PDZRN3, SLC20A2, MYOF, SLC7A1, DISP1, GLB1L2, PPIL6, ARHGAP42, ZMAT3, KCNMB4, MYO1E, RPLP1,
SLFN5, CRABP2, RASSF3, PYCR1, PTPRR, PSORS1C3, MIR15A, PEX10, DMKN, TMPRSS2, SNORD25, ZBTB16, ITGA2, NIBAN1, NOSTRIN, HS6ST1, CAB39L, RASGRP1, MAP2K6, TLCD1, EEPD1, SOCS2, AKAP13, AMOTL2, PSMB9,
MID1IP1, NFIL3, PIK3R3, GALNT2, GPT2, ABTB2, ADH1C, CD36, UGDH, SULF1, CEACAM1, LAMB3, PIP, CDK8, OSR2, DSE, FBXO32, ENO2, SERPINB8, ALOX5, HIBCH, ARRDC3, MMP16, ENTPD3, RET,
TDRKH, OVCH1, SP140L, CARS1, DLG5, FYRD1, KIAA0040, KRT16P2, CEP192, SMAD3, LRRC4C, PPM1E, NUDT8, BCAT2, RANBP3L, GAL, PEX2, SERPINB5, RDH10, EPHA5, TMOD1, SHMT2, SRM, SCARB2, AKR1C3,
HBE1, PTPN21, C1orf21, GLRX, GPAT4, AHNAK2, CD47, TIMP2, SLC1A5, CDC6, ZNF292, CLDN3, PPIC, CCDC141, NBEA, MT1G, CA12, PTPRM, LYN, PDZK1IP1, ADGRG6, PLEKHG1, ZDHHC12, CRIPAK, SYAP1,
SH3BP4, SOCS1, RBBP7, HEPH, TGFBR2, HTR3A, ST14, VWA5B2, EPHB2, REV3L, TPM1, UBE2D4, DENND5B, ICAM1, MSMB, IFNGR1, C6orf52, SGK2, EEIG1, H2BC8, DDIT4, ZNF596, LRRC49, KLF6, FBXO5,
XPOT, MINDY2, VCL, ABCD3, OSBPL10, PATL2, EMP2, PPARG, SLC43A1, DAPP1, EML5, MAF, LINGO4, OAT, NKAIN3, MOV10, PANX1, HACL1, ZG16B, HACD2, ICOSLG, TAFA4, FLNA, RWDD2A, CCN2,
SESN3, CCDC34, KLF9, JUNB, NIPSNAP3B, TK1, GADD45B, CRIM1, RPL22L1, SEMA3D, POLR2H, GGTLC1, PBXIP1, MSI2, TCAF2, ALDH3B2, GDE1, AKR1C2, CTSS, OPRK1, CEBPD, NLRC5, ANGPT2, IDO1, GPC4
